# CPC001 VCAP 24H-kf 38789-10.0

Organism: Homo sapiens
Source: Enrichr library LINCS L1000 Chem Pert
Set type: genes differentially expressed after treatment with a drug or compound
Resource: https://clue.io/

Up-regulated or higher (29):
ANKRD27 ARHGDIB ASB1 ATP5MJ CCHCR1 CD47 CD84 CD86 CDKL5 CHIC2 CLDN9 COL5A1 DEGS1 ELMO1 FERMT2 FGF18 FRAT1 GPATCH3 GPLD1 GPR25 GRK3 GTF2A1 GUCA2B HGF HROB
OXCT1 PSME2 RPN1 STAT5B

Down-regulated or lower (15):
ACAA2 B3GALT1 DCAF11 DTNA FN1 IL12A KIAA0509 LHCGR NAV2 NPAS2 OGFRL1 RPAP1 TAF6 WASHC3 WFDC8
